Organism: Rattus norvegicus
Source: Enrichr library DrugMatrix
Set type: genes differentially expressed in rat or human cells and tissues after a compound
Resource: https://ntp.niehs.nih.gov/drugmatrix/

Up-regulated or higher (321):
A2m, Aadac, Abcb11, Acaa2, Acadl, Acadm, Acadvl, Acp2, Acp3, Acsl3, Acta2, Adhfe1, Adi1, Adora1, Adra2b, Adss2, Auh, Akr1a1, Akr1c3, Akr1d1, Akr7a3, Amacr, Apoa1, Arf5, Asic3,
Tat, Atp5f1d, Atp5mc1, Atp5po, Baat, Bcap31, Bcas2, Bckdhb, Bkgd, Bsg, Bzw1, C17h6orf62-ps1, C1qa, C4bpa, C5h1orf210, Ccs, Cd14, Cd302, Cdh17, Cdo1, Cela1, Ces1c, Ces1e, Cfi, Chmp5,
Ciao2a, Cib2, Cldn3, Cmbl, Cmpk1, Copb2, Cops9, Cpn1, Cpq, Cpt1a, Cr1l, Creld2, Crem, Crym, Csad, Csrp1, Cth, Ctsc, Cxcl9, Cyb5a, Cycs, Cyp2a2, Cyp2c11, Cyp2c22, Cyp3a18,
Cyp3a23-3a1, Cyp4f6, Dctpp1, Dcxr, Ddc, Ddx1, Decr1, Depp1, Dhtkd1, Dio1, Dnajc12, Uox, Echs1, Enpp2, Ephx1, Erp29, Fabp7, Fahd1, Fahd2a, Fbxw5, Fgb, Fh, Fkbp11, Fkbp1a, Fmo1,
Gadd45gip1, Gamt, Gc, Gchfr, Gclc, Gclm, Gdi2, Gemin6, Glyatl2, Gnmt, Got2, Gprc5c, Grhpr, Grpel1, Gsta2, Gstm1, Gstt3, Hadh, Hao2, Havcr1, Higd2a, Hikeshi, Hoga1, Hp, Hprt1,
Hsd17b10, Hsd17b12, HSD3B, Hsd3b7, Hspb8, Hypk, Icam1, Insig2, Isca2, Itih3, Kansl1l, Khk, Pnp, Kynu, Lamtor2, Lamtor4, Lcat, Ldha, Ldhal1, Ldhd, LOC302085, LOC685548, Lrp11, Lypla1, Mal2,
Manf, Maob, Map2k5, Mat1a, Mbl1, Mcee, Mfge8, Mgst1, Micos10, Mif, Mpc1, Mpst, Mrfap1, Mrpl15, Mrpl16, Mrpl17, Mrpl32, Mrpl41, Mrps11, Mrps16, Mrps25, Msrb1, Mtch2, Myd88, Ndufa10l1,
Ndufa5, Ndufaf8, Ndufb11, Ndufb5, Ndufb8, Ndufs2, Nedd8, Ninj1, Nipsnap1, Nipsnap3a, Nit2, Nme2, Nnt, Npm1, Nr1h3, Nrep, Orm1, Otc, P4hb, Pah, Pbld1, Pck1, Pdia3, Pdia4, Pdia5,
Pebp1, Pemt, Pfkfb1, Pgrmc1, Plau, Plg, Pmvk, Pnrc1, Pold4, Ppa1, Ppm1a, Ppp1cc, Prdx1, Prdx2, Prdx4, Prkd3, Proc, Prph, Psma1, Psma2, Psma6, Psmb2, Psmb3, Psmb7, Psmc1,
Ran, Rbm8a, Rdh10, Rdh16, Rida, Rnls, Rpl10, Rpl18, Rpl23, Rpl35a, Rpl39, Rpl6, Rps10, Rps11, Rps19, Rps20, Rpsa, Samm50, Scp2, Sdc2, Sdf2l1, Sdhb, Sec11a, Sec11c, Sec22b,
Selenop, Serf2, Serp1, Serpina3m, Serpina3n, Shmt2, Sigmar1, Slc10a1, Slc16a1, Slc22a1, Slc22a7, Slc25a3, Slc25a33, Slc27a2, Slc2a2, Slc37a4, Smim14, Sod1, Sod2, Spon2, Spp2, Srsf5, Ssr2, Ssr3, Stac3,
Stmp1, Suclg1, Sult1a1, Sult1b1, SULT1C1, Sult1e1, Tacr1, Tbca, Timm13, Timm21, Timm23, Tm4sf4, Tmbim6, Tmed2, Tmem150a, Tmem176a, Tmem205, Tmem256, Tmem50a, Tmem97, Tmt1a, Tor1a, Tprg1l, Tpt1, Tram1,
Trappc6a, Trir, Tsc22d1, Tsku, Tspan12, Tst, Ttn, Tuba1b, Txndc15, Txnip, Ugdh, Ugp2, Ugt2b15, Uqcc2, Vps29, Vrk3, Vtn, Wfdc2, Yipf1, Ypel3, Ywhah

Down-regulated or lower (279):
Clu, Rps3a, Abi1, Sypl1, Cd63, Arhgef7, Icam2, RGD1564906, Rnase4, Nupr1, Hrg, Ctsf, Srd5a1, C3, Arhgef3, Ahcy, Eef2, Apcs, Pts, Ang, Gdf15, Dpys, Zbtb7a, Alb, Retsat,
Syvn1, Psmg1, Bag3, Msl2, Akap17a, Ndufa3, Slco2b1, Uqcrc2, Tmem135, Copz1, Ehhadh, Rps17, Rps15, Plk2, Med1, Nlgn2, Serping1, Cxcl12, Pecr, Xylb, Notch2, Ube2g2, Pon1, Osbpl9, Fmo5,
Hpn, C9, Ubl3, Ddhd1, Fth1, Plin3, Cdc50a, Cul3, Pitpnb, Man1a1, Plpp3, Mlycd, Tln2, Pon2, Sult2a1, Rpl29, Tyrobp, Gbe1, Mtdh, Osgin1, Slc25a30, Dpp4, Canx, Egfr, C2,
Tmem11, Sc5d, Glod4, Ftcd, Ccdc80, Fos, Btg2, Cnot8, Lman1, Banf1, Cavin3, Tpcn1, Npc2, Serpina3c, Gusb, Nme1, Atp5mc3, Nsmaf, Phb2, Glod5, Atp6v1c1, Tcp1, Prodh2, Papss2, Ca3,
Fads1, Nfib, Pcsk7, Pgap6, Rbbp7, Faap24, Inpp5b, Ankrd13c, Snw1, Reep6, Kctd6, Dst, Rps6, Atp5mc2, Dgat2, Ntmt1, Onecut1, Id2, Wbp1l, Prlr, Chst10, Gnpnat1, Smad5, Avpr1a, Pklr,
Nudt4, Pgrmc2, Mrps35, Rras2, Acsl4, Zfp36l1, Hnrnpm, Gsta3, Irf2bpl, Atp2b1, Ppp1r3c, Ier2, Fabp1, Lrp6, Tars1, Mag, Mrps5, Cp, Nf1, Mtarc2, Psmd2, Zfand6, Ndufb10, Apoa5, Galnt2,
Abhd2, Ddx24, Abcc2, C1qc, Cyp2c6, Aspg, Stat3, Klf9, Eci3, Srsf11, Atf3, Vdac2, Wbp2, Gda, Hal, Inhbe, Ndufs7, Popdc2, Plpbp, Acss2, Rpl12, Aldh3a2, Alcam, Akr1c14, Ip6k1,
Jun, Eif5, Fzd5, Pigr, Ebp, Plbd2, Unc5a, Pgap2, Sptbn1, Adipor2, Nfe2l2, Thnsl2, Napa, Atp5f1a, Slc22a18, Glul, Sgta, Serpina10, Ddx6, Vegfa, Rnf130, Adh1c, Hspa8, Cxcl1, Cd74,
Crb3, Urah, Stt3b, Apoc1, Fads2, Use1, Cpne3, Mpnd, Acly, Cdip1, Ppp3ca, Zfp513, Jade1, Sert1, Plaat3, Ibsp, Rarres2, Tmed7, Acaa1b, Lhpp, Mgat3, Unc93b1, Ei24, Son, Itih4,
Dapk1, F5, Gadd45a, Rnf103, Pyroxd2, Mtarc1, Gk, Ccl6, Sat2, Hmgcs1, Apoe, Hspa5, Secisbp2l, Cops4, Cyp2e1, Crat, Zfhx4, Atg101, Rbp1, Nsdhl, Hmga2, Serpind1, Hsd17b6, RGD1565157, Smpd1,
Pdcd6ip, RGD1561181, C5l1, Pgam1, Arg1, CES5, Cideb, Acox2, Msmo1, Rrbp1, Pabir1, Pxmp2, Klf6, Mmp2, Adora3, Kmo, Cyp51, Nr1h4, Ctsl, Slc25a25, C4bpb, Bri3, Fetub, Jpt2, UGT1A6,
Cxxc5, Hsd17b2, Gne, Srrm2

Set: Rosiglitazone-10 mg/kg in Corn Oil-Rat-Liver-3d
